Organism: Homo sapiens
Source: Harmonizome dataset LINCS L1000 CMAP CRISPR Knockout Consensus Signatures
Set type: gene perturbation
Association: gene-gene associations by differential expression of gene A following perturbation of gene B
Measurement: gene expression by L1000 assay

Increased expression (250):
TIMM9, NEDD9, POSTN, RXYLT1, S100P, CEACAM5, SLC6A14, SPARCL1, PUF60, CSGALNACT1, DHDDS, ITGB1BP1, NEBL, GMDS, RARRES1, NRN1, TESC, ACTA2, GPRC5A, OAS1, TSPAN8, ICAM2, TM4SF1, MYB, PLN,
ZMYM2, ESD, MRPL57, TNFSF10, TPM4, EFEMP1, MNAT1, MMP12, TMEM100, LGALS13, CEMIP, CASP10, ID3, CST1, POLR1D, SLC12A2, IFITM1, GTF3A, LXN, PTK2, CD55, PDLIM1, MGP, SNHG32, F2RL1,
CXCL5, CCNB1IP1, FABP5, RNPS1, CEP15, CXCL8, LGR5, ISG20, PWP1, SKIC8, MRPS33, MFNG, DMAC2L, UGP2, WASHC3, MRPS16, DUOX2, TFPI, FABP7, NUP37, DYNLT3, COX5A, NNMT, CHRDL1, PSME1,
CD34, SLC15A2, SPINT2, NPY1R, RAB25, CXCL1, RUBCNL, KCNK1, HOPX, SERPINB1, STEAP1, PCCB, RFC2, ANXA3, FASTKD5, IFRD2, TCIM, VWF, TMC5, BAMBI, NDUFB5, LIPG, GPX3, ICA1, CEACAM6,
CNTN1, ALDH2, MCAM, TFF1, PSMB8, P2RY14, MCUB, PLIN1, TJP2, CYP26B1, INHBA, ARHGAP15, MREG, AGR2, ME1, POLE2, COX7A1, ADGRF5, GABRP, NUDT4, MUC2, GCNT3, IL18, SPRY1, CXCL3,
PLGRKT, RWDD1, CYC1, TSPAN13, CLDN3, GPN1, ZNF185, RFK, EAF2, PER2, EIF3E, LSM5, NME4, POF1B, NAT1, IKBKE, MYH11, FZD6, ALG5, RFC3, SPINK4, LGALSL, ZFAND1, METTL5, MAP7,
SRPX2, BSPRY, TMED3, SNRNP25, SYNGR2, GMFG, FLNB, CCND2, RIOX2, CIAO3, COCH, CXCL14, MIPEP, PHF11, MALL, AHCY, TNFAIP8, SCEL, DARS1, PRPF4, CCT4, ASH2L, TMEM268, DNAJC15, PPM1A,
DRG1, ATP5MG, BCAS3, AK4, TXNDC9, TSPYL5, RAB11FIP1, CAB39, CRISPLD2, RPS14P3, TPD52, TFDP2, ALDH1A1, ATP5F1C, PSMB9, BBLN, SIRT5, IL33, SLC25A5, TAGLN, COMP, HAUS4, RBM47, VAMP8, ABCG1,
GALNT6, FPR1, TIMP4, VWA8, DPH5, ERP29, HEY1, PELI2, DDIT4, MYO1C, FAM107A, EIF5, CCL8, RNF43, PSPC1, PMEPA1, FCGR2A, TNFAIP6, VSIG4, TRIM16, MRPL19, SMYD3, NMB, DBNDD1, GIMAP6,
FCGBP, ATP10B, UGCG, SUCLG1, TTC27, SLC5A6, ATRAID, EPS8, PLPBP, PLEKHF2, YTHDF1, OAS2, MORC4, HLA-DMB, ARL1, NPR3, RPP40, GIMAP5, MDH1, CYTL1, ATP6V1G1, CD48, H2AC25, NEK3, CD1E

Decreased expression (249):
STK10, SLC6A8, MAGEA3, ZMIZ1, CA2, CBS, MYBL1, SLC75A1, SERPINE2, CRABP2, TMEM45A, SERPINB2, ANPEP, PCOLCE, MEIS2, TWIST1, DHRS2, CPB1, GSTA1, RAI14, GATM, WLS, BEX1, ACADVL, SLC25A46,
PDZRN3, PBX3, GOLM1, CTSA, IL7R, TMEM158, ZNF395, NR2F1, NETO2, B4GALT5, CYP2B6, LTF, COL6A1, GOLGA8A, TMSB15A, VCAM1, STIP1, ADGRA3, XPO7, ORM1, MAF, WT1, SDC4, BCL6, RRBP1,
MMP2, TNS3, CD63, MEIS1, FLNA, GBA1LP, MICAL3, DAAM2, MXI1, SERPINA1, CTBP2, CITED2, MICAL1, COL4A5, PBX1, AP3D1, IVD, SERPINA6, SH3BGRL3, S100A6, NR4A2, BTG3, RHOBTB3, GNA11, ZSWIM8,
CXCL13, STUB1, FZD2, IGFBP2, FBN2, S100A4, SLC20A1, CPOX, LRP12, SUPV3L1, PPFIA1, CEP170, XCL1, GPNMB, TTC3, LYST, PIK3CD, DSP, ETS1, AZU1, FGFR3, SEC24C, ANKRD11, TNFRSF21, UGT2B28,
PDGFC, NUSAP1, PRNP, OGT, CROCCP2, ACLY, CRKL, ZEB2, IFIT1, DEFA4, RNPEP, SCGB2A2, CCN3, SLC38A1, FOSB, CST7, PIP, SQSTM1, SCGB1D2, DLK1, PTPRK, CTSG, SPEN, RPL10, JCHAIN,
RAB38, MAN2A1, ATXN1, NASP, PRTN3, STK38, CAPN2, WDR19, SULT1A1, ALB, CCL5, MARCKS, GRAMD2B, MAGEA12, CYP27B1, RUNX3, SFRP1, NPIPA1, MMP9, CHD4, DEFB1, VNN1, PPIP5K2, CBX1, PLXNB2,
MCM3AP, CRP, AHCYL1, SRSF1, C14orf132, SST, CSAD, PLA2G4A, NID1, CAMSAP2, PAEP, FAM117A, DVL3, SOX11, VAMP1, COL6A2, DDR2, HCRT, CENPE, HNRNPA2B1, LPCAT1, NCAM1, OLFM1, APLP2, FTH1,
HSD17B2, NIT1, MCL1, CDC34, PFKFB3, HSD17B6, FCN1, KAZN, KAT2B, HIC2, SLTM, HMGN5, PRDX6, ALDH7A1, ZWINT, RTN2, HNRNPAB, APOA1, FBLN1, SLC43A3, FBXL7, TCIRG1, ITGAM, OS9, EIF4G3,
FAM193A, ZCCHC14, TASOR2, TULP3, PDZK1, C2CD3, WNT5A, SNAI2, LGALS1, CDC42EP3, FAM193B, CCL4, NOTCH2, SLC35E2B, SHOX2, FHOD3, PEG10, TNIP2, SLC36A1, NXF1, MEX3D, HMGCS2, CPSF7, TRAPPC10, APMAP,
CCP110, PKD1P1, PABPC4, TUT4, KIAA0930, CAPRIN2, PPP4R3A, ALOX5, APOB, ABCC10, PDGFD, CTSF, CLU, IGHMBP2, COTL1, PNPLA6, EIF5A, SELENBP1, LRRC41, UROD, ADAM10, ANKS1B, KRT17, ITGB2

Gene list: PI4KA
phosphatidylinositol 4-kinase, catalytic, alpha. This gene encodes a phosphatidylinositol (PI) 4-kinase which catalyzes the first committed step in the biosynthesis of phosphatidylinositol 4,5-bisphosphate. The mammalian PI 4-kinases have been classified into two types, II and III, based on their molecular mass, and modulation by detergent and adenosine. The protein encoded by this gene is a type III enzyme that is not inhibited by adenosine. [provided by RefSeq, Sep 2014] (NCBI Entrez Gene Database, 5297)
Link: https://ncbi.nlm.nih.gov/gene/5297
